# Sildenafil_COLO 205

Organism: Homo sapiens
Source: Harmonizome dataset Tahoe Therapeutics Tahoe 100M Perturbation Atlas
Set type: drug perturbation
Association: gene-drug perturbation associations by differential expression of gene following drug perturbation
Measurement: gene expression by RNA-seq

Sildenafil perturbation in COLO 205 cell line (Tahoe Therapeutics)

Increased expression (100):
- DNAJC15 (DnaJ heat shock protein family (Hsp40) member C15)
- EPSTI1 (epithelial stromal interaction 1)
- BTBD9 (BTB domain containing 9)
- ANXA2 (annexin A2)
- ARHGAP26 (Rho GTPase activating protein 26)
- LMO7 (LIM domain 7)
- EXT1 (exostosin glycosyltransferase 1)
- RNF213 (ring finger protein 213)
- PARP14 (poly(ADP-ribose) polymerase family member 14)
- EZR (ezrin)
- VCL (vinculin)
- STS (steroid sulfatase)
- STAT1 (signal transducer and activator of transcription 1)
- LPP (LIM domain containing preferred translocation partner in lipoma)
- PHF3 (PHD finger protein 3)
- TRIO (trio Rho guanine nucleotide exchange factor)
- GMDS (GDP-mannose 4,6-dehydratase)
- FNDC3B (fibronectin type III domain containing 3B)
- INTS6 (integrator complex subunit 6)
- PRKCA (protein kinase C alpha)
- MX1 (MX dynamin like GTPase 1)
- HCN1 (hyperpolarization activated cyclic nucleotide gated potassium channel 1)
- CHST11 (carbohydrate sulfotransferase 11)
- CYP3A5 (cytochrome P450 family 3 subfamily A member 5)
- DDX60 (DExD/H-box helicase 60)
- EGLN3 (egl-9 family hypoxia inducible factor 3)
- PLSCR2 (phospholipid scramblase 2)
- AGAP1 (ArfGAP with GTPase domain, ankyrin repeat and PH domain 1)
- RAD51B (RAD51 paralog B)
- ZBTB20 (zinc finger and BTB domain containing 20)
- MCL1 (MCL1 apoptosis regulator, BCL2 family member)
- SP100 (SP100 nuclear body protein)
- CTNNA1 (catenin alpha 1)
- YWHAZ (tyrosine 3-monooxygenase/tryptophan 5-monooxygenase activation protein zeta)
- EFNB2 (ephrin B2)
- RIGI (RNA sensor RIG-I)
- SAMD12 (sterile alpha motif domain containing 12)
- VMP1 (vacuole membrane protein 1)
- SMAD3 (SMAD family member 3)
- MAP7 (microtubule associated protein 7)
- ANKRD10 (ankyrin repeat domain 10)
- ZSWIM6 (zinc finger SWIM-type containing 6)
- TM4SF1 (transmembrane 4 L six family member 1)
- PLSCR1 (phospholipid scramblase 1)
- SDC4 (syndecan 4)
- ZC3HAV1 (zinc finger CCCH-type containing, antiviral 1)
- IGF1R (insulin like growth factor 1 receptor)
- SPTBN1 (spectrin beta, non-erythrocytic 1)
- DSCAML1 (DS cell adhesion molecule like 1)
- AREG (amphiregulin)
- AHI1 (Abelson helper integration site 1)
- MSI2 (musashi RNA binding protein 2)
- PATJ (PATJ crumbs cell polarity complex component)
- AKAP13 (A-kinase anchoring protein 13)
- ASPH (aspartate beta-hydroxylase)
- EIF2AK2 (eukaryotic translation initiation factor 2 alpha kinase 2)
- SORBS1 (sorbin and SH3 domain containing 1)
- DDX60L (DExD/H-box 60 like)
- ATXN1 (ataxin 1)
- TSHZ2 (teashirt zinc finger homeobox 2)
- N4BP2L2 (NEDD4 binding protein 2 like 2)
- RSAD2 (radical S-adenosyl methionine domain containing 2)
- TJP1 (tight junction protein 1)
- IRF1 (interferon regulatory factor 1)
- PLAUR (plasminogen activator, urokinase receptor)
- LRBA (LPS responsive beige-like anchor protein)
- RBM39 (RNA binding motif protein 39)
- ITGA6 (integrin subunit alpha 6)
- SYNE2 (spectrin repeat containing nuclear envelope protein 2)
- CEMIP2 (cell migration inducing hyaluronidase 2)
- IRS2 (insulin receptor substrate 2)
- OAS3 (2'-5'-oligoadenylate synthetase 3)
- EXOC4 (exocyst complex component 4)
- TUFT1 (tuftelin 1)
- ADAR (adenosine deaminase RNA specific)
- STK24 (serine/threonine kinase 24)
- SEC31A (SEC31 homolog A, COPII component)
- ARHGAP32 (Rho GTPase activating protein 32)
- RALGAPA2 (Ral GTPase activating protein catalytic subunit alpha 2)
- MYO1E (myosin IE)
- GCLC (glutamate-cysteine ligase catalytic subunit)
- IFNGR1 (interferon gamma receptor 1)
- MAP3K5 (mitogen-activated protein kinase kinase kinase 5)
- TM4SF19 (transmembrane 4 L six family member 19)
- SPIDR (scaffold protein involved in DNA repair)
- MX2 (MX dynamin like GTPase 2)
- HDAC4 (histone deacetylase 4)
- NPSR1 (neuropeptide S receptor 1)
- UBR1 (ubiquitin protein ligase E3 component n-recognin 1)
- HNRNPA2B1 (heterogeneous nuclear ribonucleoprotein A2/B1)
- CDC42BPA (CDC42 binding protein kinase alpha)
- MAML2 (mastermind like transcriptional coactivator 2)
- PCCA (propionyl-CoA carboxylase subunit alpha)
- NR6A1 (nuclear receptor subfamily 6 group A member 1)
- SQSTM1 (sequestosome 1)
- UGGT2 (UDP-glucose glycoprotein glucosyltransferase 2)
- TBC1D22A (TBC1 domain family member 22A)
- CCNL1 (cyclin L1)
- TSC22D1 (TSC22 domain family member 1)
- ST14 (ST14 transmembrane serine protease matriptase)

Decreased expression (100):
B2M GAPDH NDRG1 RPS6 HSP90B1 SCD RPL35A RPL12 FTL SREBF2 TMSB10 RPS19 EIF1 RPL34 HLA-B RPS27 RHOBTB3 RPLP1 RPL37 RBCK1 SEC22A MBNL2 RPS8 WDR45B RNF43
AFTPH NPEPPS COPB2 IFI6 AKAP9 RPS11 RNF149 GNAS ZFP36L1 COPA CSTB PPDPF NRIP1 RPL23 RPL31 WASF2 IFI27 RPL32 ATF4 TOP2A RPL37A ANAPC5 MT2A UBE2D2 ESRP1
RPLP2 RAB2A RPL19 WSB1 MT1X RPL36 RPL30 UBR3 FAF2 RPL7 ERC2 UQCRB BHLHE40 RPL18 DUSP6 TMPRSS4 TMEM59 RAB6A MINDY2 WBP2 RPS12 RPS14 SYF2 PURA COPB1
ZKSCAN1 RPL11 KRT19 PIK3C2A RAD23B FBXO9 S100A9 BMP4 SNTB1 PRRC2C RPL36A TBCA S100P RPL26 MTDH ATP5F1B KCNK6 FOXO3 ERLEC1 RTN4 DHX36 PER3 USP3 MKI67 CST3
